BRD-K46924722
Homo sapiens, Harmonizome dataset LINCS L1000 CMAP Chemical Perturbation Consensus Signatures

Set type: small molecule perturbation
Association: gene-small molecule associations by differential expression of gene following small molecule perturbation
Measurement: gene expression by L1000 assay

Increased expression (164):
ZNF174, MEIS2, SLC11A2, ZNF148, ZNF606, EGOT, PRSS23, GUCY1A1, SEMA4C, ESR1, CFB, HERC6, ZIC4, PSMB2, CCL4, HAAO, CDC14B, ANP32B, GPER1, HLA-F, LCN2, SOCS3, POLR3B, ZNF544, MCM6,
C1R, ITGA8, PLEKHF1, BPIFA1, CYP7B1, CTCF, SMPX, OLFML1, ZNF768, ADGRA2, UROD, UBA7, DUT, CEL, BCL2L1, PIGQ, GATA1, P2RX1, TRIM58, ANXA7, GZMB, KRT13, TMEM35A, UBXN6, IFITM1,
OBP2A, IFITM2, DCUN1D1, ALAS2, S100PBP, IL1RN, SRD5A3, C1orf174, DDX43, C11orf68, ITGBL1, PDZRN4, FAXDC2, P3H3, PAGE4, GZMH, GUCY1B1, URGCP, CXCL5, ADGRG2, PF4V1, F10, ZBED1, TMEM39B, ASMTL,
RDH14, ANKRD40, CSTF1, TLR3, THNSL2, NUP42, CUTA, PLA2G12A, TMEM80, CIAPIN1, CHST12, ISL1, THAP3, PHLDA3, IFIT3, MME, CHAD, CDH3, GMPR, MRM2, BRD8, TMEM121, HCP5, PPP4R2, RTP4,
GMPS, AZF1, FAF2, ZNF135, SESN1, MB, TAP1, CILP, TRH, HBD, CXCL1, INTS6, INTS5, VWA1, KLHL22, ISLR, PCTP, ZNF76, RCBTB1, SKIC2, CDC42EP3, SRSF11, CDK13, GTF3A, DPT,
KRAS, MSMB, TNF, KLF1, ADGRV1, CD38, IFIT5, ELF3, SLC4A1, ZNF264, SETD1B, CXCL2, PRSS22, GFOD3P, MAPK13, ZNF35, EHD3, TRMT1L, RLN2, HBBP1, SPTBN4, SLC6A12, CLDN10, UBE2C, GATA2,
RAC1, ZMYM1, GP5, TIMM17B, CXCL6, BPGM, ITGA2B, ST6GALNAC2, MBD5, HPS4, MAP9, UPK1A, GNLY, PRF1

Decreased expression (186):
RAB3GAP2, ST3GAL5, IDE, UTRN, PIN1, VAMP7, SPTLC2, APH1A, MAN2A1, MAPRE2, GIT2, GNS, GLUD2, WDR48, CHRNA5, PRNP, RAB1A, PLIN4, AP1S1, CHKA, NOLC1, PREPL, GAS7, ME2, GSTM2,
KDM5B, IKZF5, MAP3K1, EXOC2, SLC3A1, PDIA5, EML4, GNG4, TNFAIP1, KRT20, CEBPG, CTDSP2, GSTM1, ID2, APOE, TIMP2, AP3B1, SLC1A4, RO60, ARHGAP12, GPR37, GPA33, FAR2, EXOC5, SCAPER,
MGST3, KIDINS220, GSN, PSMG1, TRIM25, PER1, FLNB, PRSS3, HSP90AA1, SH3BP5, IQGAP2, PNMA2, GRB14, RAB5C, RNFT1, LSM14B, VPS13D, KPNA4, INA, RNF13, ATXN3, MIEF1, PDK4, MARCHF3, ELAVL1,
SMPD3, CTNNA1, IREB2, MAP3K2, SCAMP1, DHCR7, ANKFY1, RPS6KA3, HAPLN1, PROSER1, AP1S2, MYO7A, ETNPPL, LCE2B, DDT, MTARC2, FKBP5, IL1R2, DNAJC10, LIMD1, ADAM15, PTCH2, CCL14, TXLNG, SLC19A2,
ACOT7, STX1A, PITPNM1, UCHL5, PDE3B, CRYBG3, PI4KA, ATRN, TRDMT1, INPP5K, PTPRZ1, PLP1, SERPINE1, LGALS4, SPAG9, SEC63, FNTB, STAG1, DLG1, SH2D1A, HACD3, TRAPPC10, TAGLN2, RRAS2, IGFBP5,
GABPA, REEP5, GNA13, C2CD2L, NUMB, TPP2, MYO1A, GGCX, VIL1, KLHL12, TRAM1, CHIT1, IDH3A, SIRPA, CGGBP1, FOXD1, PDE8A, TLE3, TTYH1, ACOT11, UBXN7, MPST, FCHO1, IMPA2, FHL1,
BCL2L11, BET1L, BTNL8, SLC7A6, DBT, MARK3, SPTBN2, KCTD20, CNTNAP1, RIOX2, UBIAD1, ABLIM1, HPCAL1, PDSS1, PTPN14, SDC2, SF3B4, CASK, BMP6, SCARB2, AKAP13, NBEAL2, TSC22D3, GPATCH8, CARS1,
DSTN, KCTD12, LGALSL, SLC19A3, MCL1, CYP46A1, WDR55, GRAMD1B, YIPF5, ZNF343, PDE2A
